HSPA1A
Homo sapiens, CM4AI KOLF21J CRISPRi Gene Perturbation Atlas, Harmonizome

Up-regulated genes (249):
ADAM29, ADH5, ADRA1B, AFAP1L1, AGR3, AKR7A3, ALKAL1, ANGPTL5, ANTXRL, ANXA13, ARFGAP3, ARHGAP36, ARMCX5-GPRASP2, ATOH8, ATP13A5, ATP2B3, ATXN7L2, AVPR1A, B4GALNT2, BAHCC1, BPIFB4, C10orf67, C13orf46, C17orf107, C6orf118,
CAT, CBLIF, CCL17, CCNB3, CD1C, CD53, CD6, CD86, CELA3B, CGNL1, CLDN22, CLEC18B, CLIC3, COPS3, COPZ2, COX8C, CPB1, CPNE6, CPXM2, CREM, CRHR2, CRYAA, CSF3R, CSNK2A2IP, CXCL2,
CYB5D1, CYP26C1, CYP4A22, CYTH4, DBH, DDX53, DLK2, DLX6, DMRT2, DNAAF11, DRICH1, DUSP8, DYDC1, EFCC1, ENTPD8, ERAP2, FAIM2, FAM209B, FASTKD5, FLI1, FNDC9, FOXD2, FUT6, GATA3, GC,
GCGR, GCKR, GCM2, GCOM1, GFI1, GFRAL, GGT5, GNAS, GNAT3, GNG8, GNLY, GNPTG, GP5, GPR179, GRAPL, GUCY1B1, GZMA, H1-5, H1-8, H2AC1, H2AP, HAL, HAO2, HCRTR1, HEPACAM,
HEPN1, IARS1, IBSP, IGFBP4, IGFL2, IGFL3, IL17A, IP6K3, IRF2BP1, IRX1, ITGAL, ITIH2, IYD, KCNA7, KCNJ9, KCNK4, KIF21A, KLHL14, KLHL34, KRT8, LAMB3, LBX2, LGSN, LHFPL7, LITAF,
LOC122319696, MARCOL, MATN2, MED30, MPEG1, MTMR8, MYEOV, MYO1G, NADK, NFILZ, NME6, NPAS3, NR2E1, NT5C1A, NTRK1, OPTN, OR10A6, OR1D2, OR4D2, OR52A5, OR56A3, OR56B2, OR5B2, OR5H2, OR8D4,
ORAI2, OSBPL3, OTP, P2RY8, PATE4, PC, PCBD2, PCDHGB5, PHACTR3, PI16, PIH1D2, PLA2G4D, PMS1, POTEA, PPP1R14A, PRELID3A, PRKCG, PRSS54, PSCA, PTGDR, RAB11FIP2, RBM46, REN, RESP18, RIF1,
RNF112, RUNX3, RYBP, SASH3, SDR16C5, SERPINC1, SFSWAP, SH3RF2, SIGLEC11, SLC18A1, SLC22A1, SLC26A4, SLC49A3, SLC5A7, SLC5A9, SLC6A3, SLC7A2, SLC7A6OS, SLCO2A1, SMPD1, SP7, SPECC1, SPRN, SQLE, SRD5A2,
SSBP2, SSRP1, STAB1, STAT3, SUN5, TAS2R4, TBC1D21, TBC1D3I, TCERG1L, TDRD9, TECRL, TEDC1, TEKT2, TENT5D, TEX12, TGM6, TIGD3, TKTL1, TLR4, TMEM217, TMEM235, TMEM270, TMEM275, TMEM31, TNFRSF9,
TNNI1, TRAF3IP3, TRPV5, TTC24, TUBB2B, UBQLNL, UGT2B7, UPK3A, UROC1, USP35, USP53, VCX3A, VMO1, VWA3B, VWC2L, WNT7B, WNT8B, XPNPEP2, ZBED1, ZC2HC1B, ZDHHC1, ZNF276, ZNF665, ZPLD1
